CPC004 HEPG2 6H-fulvestrant-10.0
Homo sapiens, Enrichr library LINCS L1000 Chem Pert

Set type: genes differentially expressed after treatment with a drug or compound
Resource: https://clue.io/

Up-regulated or higher (32):
- ADH5 (alcohol dehydrogenase 5 (class III), chi polypeptide)
- ADI1 (acireductone dioxygenase 1)
- APBB2 (amyloid beta precursor protein binding family B member 2)
- ARHGAP32 (Rho GTPase activating protein 32)
- ASRGL1 (asparaginase and isoaspartyl peptidase 1)
- BAHCC1 (BAH domain and coiled-coil containing 1)
- BMP3 (bone morphogenetic protein 3)
- C5 (complement C5)
- CELSR3 (cadherin EGF LAG seven-pass G-type receptor 3)
- CNOT7 (CCR4-NOT transcription complex subunit 7)
- CPA4 (carboxypeptidase A4)
- CRB1 (crumbs cell polarity complex component 1)
- DBH (dopamine beta-hydroxylase)
- DMP1 (dentin matrix acidic phosphoprotein 1)
- EBNA1BP2 (EBNA1 binding protein 2)
- FGA (fibrinogen alpha chain)
- GOLGA1 (golgin A1)
- HAX1 (HCLS1 associated protein X-1)
- HNRNPA3 (heterogeneous nuclear ribonucleoprotein A3)
- JUN (Jun proto-oncogene, AP-1 transcription factor subunit)
- KAT7 (lysine acetyltransferase 7)
- KHDRBS3 (KH RNA binding domain containing, signal transduction associated 3)
- NR0B1 (nuclear receptor subfamily 0 group B member 1)
- NR0B2 (nuclear receptor subfamily 0 group B member 2)
- PLS1 (plastin 1)
- PRY (PTPN13 like Y-linked)
- PTGES (prostaglandin E synthase)
- SSBP2 (single stranded DNA binding protein 2)
- TG (thyroglobulin)
- TM9SF3 (transmembrane 9 superfamily member 3)
- ZNHIT2 (zinc finger HIT-type containing 2)
- ZWILCH (zwilch kinetochore protein)

Down-regulated or lower (32):
AIF1, CNOT4, CACNB1, MAP3K12, HTR5A, BNIP3, TIPARP, COPZ2, BTD, FUT9, PRELP, KPNA6, KCNMA1, IFT74, ITGB3BP, USP15, ADAM28, FASTKD5, IMPG1, IDH1, FEZ2, PLEKHH3, PHKA1, CPOX, GAR1,
IL1R1, HNRNPH2, NQO2, IL17RC, CCDC40, CCDC33, ALDH6A1
